Organism: Homo sapiens
Source: Enrichr library LINCS L1000 Chem Pert
Set type: genes differentially expressed after treatment with a drug or compound
Resource: https://clue.io/

Up-regulated or higher (14):
- ANO1 (anoctamin 1)
- CHMP6 (charged multivesicular body protein 6)
- CYP1B1 (cytochrome P450 family 1 subfamily B member 1)
- DUSP1 (dual specificity phosphatase 1)
- FBP1 (fructose-bisphosphatase 1)
- GLIPR1 (GLI pathogenesis related 1)
- HES1 (hes family bHLH transcription factor 1)
- HLA-DQB1 (major histocompatibility complex, class II, DQ beta 1)
- HOXB6 (homeobox B6)
- JMJD6 (jumonji domain containing 6, arginine demethylase and lysine hydroxylase)
- KRT19 (keratin 19)
- PENK (proenkephalin)
- PEX11A (peroxisomal biogenesis factor 11 alpha)
- SFN (stratifin)

Down-regulated or lower (19):
- ADAM10 (ADAM metallopeptidase domain 10)
- ARHGAP29 (Rho GTPase activating protein 29)
- ASPH (aspartate beta-hydroxylase)
- C1S (complement C1s)
- CAB39 (calcium binding protein 39)
- CCND2 (cyclin D2)
- CCNE2 (cyclin E2)
- CD24 (CD24 molecule)
- CDK14 (cyclin dependent kinase 14)
- CLIC5 (CLIC family member 5)
- CLU (clusterin)
- CPNE3 (copine 3)
- CXCL13 (C-X-C motif chemokine ligand 13)
- DHCR24 (24-dehydrocholesterol reductase)
- FN1 (fibronectin 1)
- GBE1 (1,4-alpha-glucan branching enzyme 1)
- PALLD (palladin, cytoskeletal associated protein)
- S100P (S100 calcium binding protein P)
- SPARC (secreted protein acidic and cysteine rich)

Set: LJP005 BT20 3H-withaferin-a-10
